Gene list: Genes Up-Regulated In Expression In Quadriceps Muscle Of 3 Mon Mbnl1 KO Myotonic Dystrophy Mice GSE14691
Species: Homo sapiens
Database: Enrichr library HDSigDB Human 2021
Study: GSE14691
Set type: gene signatures collected for Huntington's disease research
Resource: https://www.hdinhd.org/

Genes (616):
ABLIM1, ABRACL, ACAD9, ACER2, ACOT9, ACTN2, ACTR1B, ADAMTSL4, AFMID, AGRN, AHNAK2, AIG1, AKIRIN2, AKR1B10, AKR1B15, ANK3, ANKRD1, ANKRD10, ANKRD37, ANXA1, ANXA2, ANXA2P2, ANXA4, AOPEP, AP1S2,
APOL6, APP, ARHGAP44, ARHGEF12, ARHGEF37, ARL6IP5, ARMH4, ARPP19, ARPP21, ARRDC3, ART3, ASAP2, ASB12, ASPA, ASPH, ASPN, ASPSCR1, ASRGL1, ATP1A2, ATP1B4, ATP2B3, ATP6V0E1, ATP9A, ATRNL1, ATXN10,
B3GNT2, BCAR3, BEX1, BEX2, BGN, BIRC5, C1QTNF3, CACNG1, CALM2, CALM3, CALML4, CAMK1D, CAMK2B, CAMK2D, CAMTA1, CBLB, CCDC136, CCDC141, CCDC69, CCN1, CCN3, CCNDBP1, CCNG2, CCNI, CCPG1,
CD109, CD276, CD44, CD68, CDC40, CDC42, CDH13, CDK6, CDKL2, CDKN1A, CEBPD, CENPV, CETN3, CFAP36, CFLAR, CGRRF1, CHM, CHML, CHODL, CHURC1-FNTB, CILP, CITED2, CLEC6A, CNDP2, CNKSR1,
CNTNAP2, COASY, COBL, COG6, COL14A1, COL24A1, COL4A1, COL7A1, COL8A1, COMP, CPD, CPEB2, CPNE2, CPSF1, CSPG4, CTNNA3, CTSC, CTSS, CTXN3, CUX1, CUZD1, CYB5R3, CYLD, DAB2, DCLK1,
DEPP1, DGKZ, DIXDC1, DMP1, DOCK10, DOT1L, DTX3L, DUS2, DYSF, ECE2, EDA2R, EDEM1, EDIL3, EHD4, EID1, EID2, EIF4A1, EMC10, ENY2, EVI2A, F2R, FABP5, FABP5P3, FAM120C, FAM13A,
FAM171B, FAM241A, FBL, FBLN2, FBP2, FBXL16, FBXL17, FBXL20, FEM1C, FGFBP3, FHL1, FLNC, FLRT2, FMO2, FNTB, FRAT1, FRAT2, FSTL1, FYCO1, GABBR1, GADD45B, GALNS, GALNT15, GALNT7, GBE1,
GBP4, GBP7, GCA, GCH1, GCSH, GGA2, GIMAP6, GLUL, GNA13, GNG2, GPNMB, GPR34, GPRC5B, GPX1, GRAMD1B, GRB14, GRB2, GYS1, GYS2, H2AC18, H2AC19, H2AC20, H2AC4, H2AC8, H2AJ,
H3-3A, H3-5, H3C13, H3C14, H3C15, HACL2, HCFC1R1, HELB, HEXB, HFE, HIP1, HLX, HMGB3, HMGN2, HMGN3, HNRNPA1, HNRNPA1L2, HNRNPA1L3, HNRNPDL, HPRT1, HSD3B7, HSF2BP, HSPA2, HSPB3, HSPB7,
HTATIP2, ICE1, IDH1, IFFO1, IFI27, IFI27L1, IFI27L2, IFIH1, IFIT2, IFIT3, IFITM1, IFITM2, IFITM3, IFT22, IGBP1, IGBP1C, IGF2, IGHM, IL13RA1, IL15, INCA1, INPP4A, INPPL1, IP6K2, IQGAP1,
IRF5, IRF9, IRGM, IRX3, ITGA5, ITGAV, ITGB1, IVD, KALRN, KANK1, KBTBD11, KCNA7, KCNC1, KCNC4, KCNQ5, KHDC4, KHNYN, KIAA1217, KLF5, KLHDC1, KLHL23, KLHL41, KLK1, KRT18, KRT222,
L3MBTL3, LAMTOR1, LANCL1, LGALS3, LGALS3BP, LGALS9, LGALS9B, LGALS9C, LHFPL6, LIMS1, LMCD1, LMNA, LNPK, LRP11, LRP2BP, LRRC3B, LRRN1, LY6E, LYPD6, LYRM2, LZTFL1, MACF1, MAGOHB, MAMDC2, MAN1A1,
MAP1A, MAP2K3, MAP4, MAPK8IP3, MAPKAP1, MATR3, MCAT, MCRS1, MED26, MEG3, MEG8, METTL15, METTL15P1, METTL21A, MGP, MICALL1, MICU2, MKNK2, MKRN1, MKRN4P, MLLT3, MMD, MMP2, MOB1B, MORN2,
MPPE1, MRC1, MRPL48, MRPL9, MRPS12, MS4A7, MSTO1, MTFR1, MTHFD2L, MTX2, MTX3, MUSTN1, MVP, MYBPC1, MYBPH, MYH10, MYH3, MYH8, MYL12A, MYL12B, MYL4, MYO1A, MYO5A, MYOF, NAPRT,
NBR1, NCAM1, NCF4, NCS1, NES, NEU2, NFATC2, NFKBIA, NIN, NOCT, NOL3, NOP16, NOSIP, NOX4, NPLOC4, NRBF2, NSA2, NT5C, NT5C2, NTAQ1, NTF4, NUDT16, NUDT5, NXN, OASL2P,
OBSL1, ODF2, OGA, OPN1LW, OPN1MW, OPN1MW2, OPN1MW3, OPN3, OTUB2, OTULIN, P2RY14, P3H2, PABIR2, PACRG, PAK1, PAM, PAQR9, PCBD2, PCMT1, PDE10A, PDE8A, PDLIM3, PDXDC1, PDXDC2P, PERP,
PEX6, PFKFB1, PGM5, PHGDH, PHKG2, PHLDA3, PHYHD1, PHYKPL, PIBF1, PIGBOS1, PIGO, PIGQ, PIGX, PIK3CB, PLA2G12A, PLCB4, PLEK, PLEKHO1, PLP2, PLPP5, PMM1, PNRC2, POLD4, POLR1D, POPDC1,
POSTN, PPARGC1B, PPFIBP1, PPIC, PPM1K, PPP1R12B, PPP2R1B, PPP2R5C, PRCC, PRDM2, PREPL, PRG4, PRKCI, PRKCZ, PRKD1, PRKG1, PROM1, PRRC1, PRUNE2, PSMD4, PSMD5, PTMS, PTPRD, PTTG1IP, PTX3,
PUM3, PXDN, QSOX1, RAB11FIP5, RAB13, RAB40A, RAB40AL, RAB40B, RAD52, RARS2, RASA2, RBM38, REEP5, RETREG1, RFX2, RFX5, RGCC, RGS2, RIIAD1, RNASE2, RNASE3, RNF115, RNF122, RNF123, RNF13,
ROM1, RPS6KA3, RRAD, RRAS, RRM2, RTN3, RTN4, RTP4, RUNX1, RUSC2, S100A4, SACS, SAP30, SAT1, SBK1, SCNM1, SCTR, SEC14L5, SEC61G, SEPTIN11, SEPTIN8, SERHL, SERHL2, SERINC5, SERPINB1,
SESN3, SESTD1, SGCG, SGIP1, SGMS2, SHMT1, SIKE1, SIN3A, SLC22A4, SLC2A1, SLC43A2, SLC47A1, SLC47A2, SLC8A3, SLCO5A1, SLN, SMAD1, SMTNL1, SNAP47, SNHG8, SNN, SNX13, SORBS1, SPAG5, SPCS2,
SPEG, SPG11, SPP1, SPSB1, SPTSSA, SRPK2, SRPX2, SSPN, ST6GALNAC4, ST8SIA2, STAU2, STK17B, STMN1, STMP1, STRN4, STUB1, SULF1, SYNC, SYNJ1, SYNPO2L, TAFA5, TBC1D1, TCAF1, TCAIM, TCEAL3,
TCEAL5, TCEAL7, TCEAL8, TEC, THBS3, THBS4, TJAP1, TLN1, TLR4, TMED10, TMEM181, TMEM183A, TMEM183BP, TMEM250, TMEM38B, TMEM50B, TMEM52, TMEM62, TNC, TNFRSF19, TNFRSF1A, TNFRSF21, TNKS, TNNT2, TOMM20,
TOR3A, TP63, TPPP3, TRAF3, TRAM2, TRDN, TRIM37, TRIM47, TRIM7, TSACC, TSPAN13, TTC39C, TUBB6, TWSG1, UBA7, UBE2H, UBE4A, UBE4B, UCHL1, UCP2, USP28, UVRAG, VEGFD, VIM, VMA21,
VPS53, WBP1, WDFY1, WDR13, WDR6, WRAP73, XBP1, YAP1, YPEL2, ZC3H6, ZDBF2, ZDHHC4, ZNF106, ZNF436, ZNF784, ZXDC
